Organism: Homo sapiens
Source: Enrichr library L1000 Kinase and GPCR Perturbations
Set type: genes differentially expressed after knockdown, knockout, mutation or overexpression of the named gene
Resource: https://clue.io/

Up-regulated or higher (300):
ABCB8, ABCF2, ABHD6, ACKR2, ACKR5, ACR, ADAM20, ADCK2, ADCY9, ADH1B, ADRA1A, ANGPT1, ANXA2P1, ANXA2P3, APBA1, APOC4, ARF1, ART1, ATF7, ATP2B2, AVPR1A, B3GALT1, BAD, BCL2L10, BFSP2,
BMP8A, BMP8B, BTNL2, C2CD2L, C3orf36, CACNA1B, CACNA1E, CACNB2, CADPS, CALB2, CAPN5, CBLB, CCDC33, CCDC82, CCDC85B, CCT8L2, CD84, CDC16, CDH8, CDK13, CDK5R1, CDKAL1, CDKL5, CFAP74, CHST5,
COX7A2, CPLANE2, CREBBP, CRYBA4, CST8, CXCR4, CYSLTR2, DAPK2, DCAF4, DET1, DGKG, DLGAP1, DLST, DNAJB12, DNASE2B, DNM1, DPP3, EDA2R, EEF2KMT, EFCAB6, ENPP1, EP300, ERBB3, ERN1, ERN2,
ESRRA, FABP2, FAM182B, FARP2, FCGR1BP, FKBP14, FKBP6, FKBP9, FLJ11292, FOXO4, FTSJ1, GAD2, GADD45B, GATB, GBX1, GDF9, GLI1, GML, GPBP1L1, GPR107, GPR135, GRHL2, GRIN2B, GRM7, GSN-AS1,
GUCY2D, GUK1, H2AC13, H2AC15, H2AC4, H2AP, H2BC14, H2BC3, H4C8, HCRTR1, HDLBP, HOXA3, HS3ST3B1, HSD3B1, HSPB1, HTR1A, HTR4, ICOS, IFNA2, IGHMBP2, IL13RA1, IQSEC2, ITGA9, IVD, JAK3,
KAT6B, KCNA2, KCNA4, KCNH1, KCNH4, KCNJ4, KDM4A, KDM8, KIR2DS2, KIR2DS3, KIR2DS5, KLHL22, KLHL35, KRT19P2, KRT38, KRTAP5-9, LARGE1, LCOR, LGALS8, LIM2, LIN7A, LINC00474, LINC01565, LLGL1, LMAN1,
LOC100131532, LOC100507284, LOC257152, LOC389906, LOC730227, LONRF3, LPAL2, LRIT1, LRP10, LRRC2, MAMLD1, MAP1S, MAPK3, MBL1P, MC5R, MOCS3, MORN1, MRM1, MRPL24, MRTFA, MS4A5, MTMR2, MTR, MVK, MYBPC3,
MYC, MYLK, NCDN, NFATC3, NHLH1, NLRX1, NOC4L, NPAP1, NR4A1, NSL1, NUDT7, OCLM, ONECUT2, OR10C1, OR1A1, OR1D2, OR1F2P, OR2B2, OR2J2, OR2W1, OR6A2, OR7C2, PAFAH2, PCDH11Y, PCDHB1,
PCNX2, PDE11A, PDGFA, PDZD7, PEX16, PFKFB1, PITPNA, PLA2G10, PLEKHF1, POLDIP2, PPAT, PPP1R37, PRDM11, PREX2, PRKAR1B, PRKCG, PRRG3, PRY, PYGO1, RAC3, RAP1GAP, RBMY2FP, RLBP1, RPA4, RPL19,
RPL7, RPRD2, RPS14P3, RPS3A, RXFP3, S100A5, SACK1E, SCRN1, SCUBE3, SDHD, SET, SGCD, SKIC8, SLC5A4, SLC6A5, SLC7A4, SLC8A2, SLC9A5, SLIRP, SMIM2, SOX4, SPAM1, SPX, SQSTM1, SREBF2,
SSR1, SSTR1, SSUH2, SSX7, SUGP2, SUPT3H, SYN3, SYNE1, TAAR3P, TAF9B, TAFAZZIN, TARS1, TAS2R7, TAS2R8, TBC1D10B, TBC1D17, TBC1D19, TBC1D4, TCF25, TCTN1, TDRKH, TESPA1, TEX13B, TEX14, THTPA,
TLL2, TM9SF2, TMED2, TPMT, TRMT9B, TSC22D3, TSNAXIP1, TTLL5, TTLL7, TTTY2, TUBA8, TULP2, UBXN7, ULK4, UNC5C, USP22, VIPR2, WASF3, WASL, WDTC1, WRNIP1, YPEL1, ZFR2, ZNF556, ZNF747

Down-regulated or lower (300):
ACOX3, FTCD, VANGL1, ATF7IP, PLAC1, ATG5, LMTK2, RPLP1, RPL32, ATG3, CCDC91, DHX29, RANBP3, TACSTD2, COL19A1, MGST3, MRPL19, STEEP1, CSRP1, MBOAT7, GTPBP8, CDC42, KIF22, RPN1, HIC1,
CHAF1A, TNKS, VAV2, PTPN1, RPL39, PPP3CB, GOLGA6A, ADAM22, RRP15, STK17B, CCNB2, SLC5A6, MRPS2, PTK2, TOPBP1, DTNB, EXOG, QRICH1, TNFRSF21, RPS28, GMNN, HMGB3P1, PPARA, EIF4G2, TTLL3,
MSH6, TMEM109, CENPU, GINS3, FRAS1, RPS24, SPON1, PCDHGA11, ADAM19, CDC6, PPP2R5A, DNAJB5, UPK3A, TOX4, SPG21, TAF1B, PRKAA2, FOXC2, CCL13, TOMM70, H3C7, MEAK7, PRIM1, PARP1, DNMT3L,
GPR75, NOVA2, OXCT1, RFC5, IQCB1, FOXJ2, NEDD8, MAPK1, BUB1, TRMT44, CYB561, HAUS4, INTS11, PSMD5, CTLA4, CDKN1B, NXT2, ITGB1, NPVF, ALAD, LIN28A, TIMELESS, DSG1, PKMYT1, HBP1,
DGKQ, KLF17P1, MILR1, GPX5, PTPN21, CSDE1, VPS37A, OLFML1, ZNF157, OPN1SW, ATP1B3, ELK4, TUG1, THOC5, MYEF2, CDK1, EDEM1, PPIA, AURKA, BRAF, NOX3, CER1, ANXA4, APOM, KIAA0319,
LOC100507164, SRSF2, GYPE, PUM2, SLBP, ANP32A, DKFZP547G183, LARP7, TUBG2, SCAPER, RPS23, FKBP4, RFC1, GTPBP10, LRRC47, CORO2A, ZMYM6, EBF2, SCCPDH, ZNF614, NEFH, CEP162, SLC17A6, ZCCHC4, CNOT4,
FANCA, JPH2, LLPH, ITGB1BP1, TREH, OR2H2, HMHB1, GRINA, FBXO4, VWA7, GNL3LP1, POP4, CHMP7, CSNK1G1, DHX8, CEP192, POLR2I, ZZEF1, ABI2, CNDP2, FOXE3, SURF2, CNTN2, PHC3, DTL,
RPA1, NKX3-2, LINC01587, CIRBP, RAVER2, ARL6IP4, SIGLEC8, LOC282997, HAO1, CENPO, HNRNPA3, APAF1, HPSE2, LINS1, PGRMC2, PLA2R1, CEPT1, PURG, ZMYM4, RPLP0, CEP152, TUT4, GIPR, WRAP73, NCAPG,
EFHC2, PISD, HIC2, SRBD1, SCP2, STK38, ZNF493, TMLHE, TNFSF8, DSC3, MLL4, NGDN, POU1F1, DDT, EIF3F, QSER1, SLCO1A2, PCNA, ACTR6, UBE3C, XPO4, MRPS14, RTEL1, TAOK3, PKD1L1-AS1,
ADGRF1, KRT76, EZH2, KRTAP4-7, SLC6A2, KIF2C, GNAI3, TTK, ITGB5, PLK4, LOC100130331, TMCO1, SMYD5, NFIC, SLC35G2, GTF2A2, ARMCX6, STX6, SMS, CKAP2, THADA, ITGA1, PWP1, LSM3, SH2D4A,
MYOD1, TRPC3, SOCS7, EPN2, PRDM16, E2F1, GPR27, TEF, PTPRU, ASAP2, FAN1, ANP32A-IT1, REPIN1, RNH1, UMPS, CENPA, NRG2, LYPD3, TMEFF1, ASB9, ARHGAP35, PATJ, MASP1, BIRC5, VPS45,
HAUS5, TLR6, FABP5, POLR1E, ILRUN, RNF2, HCN4, MRPL9, TAL1, ID2B, SSX2IP, CLDN11, KLKB1, GNB3, LAP3, PARP2, KIF11, MON2, TFDP3, CIAPIN1, FBXL6, GYPB, KNTC1, DERA, AMOT

Set: PIK3CA knockdown 96h HT29
